Essential genes in a YJM978 Saccharomyces cerevisiae strain in YJM978
Saccharomyces cerevisiae, BioGRID ORCS

sgRNAs were designed using the Saccharomyces_cerevisiae_S288c reference genome but experiments were performed in strains of interest in order to compare essentiality across strains.|Experiment performed in YJM978 strain

Cells: YJM978 (Saccharomyces cerevisiae)
Setup: Timecourse, 5 Days
Phenotype: cell proliferation
Library: S. cerevisiae CRISPRn library (Liu, 2022) (CRISPRn, knockout, Cas9)
Format: Pool, negative selection
Genes scored: 5630
Analysis: MaGeCK
Hit criterion: Score.1 (MaGeCK Score) < 0.1 AND Score.3 (FDR) < 0.05
Study: Wang Y (2022), PMID 35482054

Hits (1294):
IES3, TNA1, YDL022C-A, SYP1, BSC1, SYN8, TPS2, DDR2, GON7, UTP18, KGD4, SDH5, SGE1, YER039C-A, AIM41, EXG1, IMP4, GMC2, SDH4, ADY2, FIP1, HPA3, DIB1, TAF9, EMP47,
CCA1, MRS6, DOC1, ATE1, NBL1, RFT1, SHP1, ERV46, YER010C, RPL2B, ATM1, FMP25, SAH1, RPS28B, PEF1, DCS1, YER152C, MRPL20, HUA1, BUD13, TSC10, YGL194C-A, MSS11, RFC3, SWC5,
MRPL51, RTG1, PAC10, PET117, CPD1, NOP6, ADK1, NIF3, ANB1, BNA4, YIL082W-A, MYO3, TRM11, PCM1, PIF1, SNF5, DUS3, EGO2, ARA2, MED7, RPS21A, CKB2, IST2, ARO2, PET8,
MGE1, MRX15, ISU2, LDH1, TMA7, GLY1, CST26, BBC1, BRE5, MAY24, ICP55, GCD2, MOB1, RSM19, PUB1, CYC3, ATP19, SAM35, NAT3, RPS18B, NAM8, MOB2, RPL5, YBR219C, YBL044W,
ICE2, TVP38, SIR2, TPS1, RSB1, RPC10, NDJ1, COQ10, PHO2, BOL3, ASF2, UTP7, LDS2, COX19, ILT1, RIB5, MET30, ESBP6, YIL102C, PIR3, GUA1, NUD1, CUP2, GGA1, NUP42,
YAP5, YAK1, RRP9, HES1, PAN1, PEA2, BIM1, UBC9, CST6, NOP1, GEF1, YPT1, MEI5, TIM8, RGT1, MRP49, HAP3, RTS1, TOM6, FMT1, MIP1, HXT8, YBL055C, INP53, ADO1,
JNM1, YPL247C, LYS1, YHI9, YCL048W-A, YEH2, HSP10, AVT2, ADE1, CIR2, GPI19, VTI1, ANS1, OST5, VPH1, AHC1, MDM1, SWD3, CAN1, PRM5, GUT2, EBP2, NRM1, MMT1, EHD3,
OGG1, UPA2, YGR079W, NUP57, KHA1, MPE1, SAP155, HEM3, SHM1, NUP85, AIM3, ENT4, ARG4, RRT14, SOL1, LAT1, ERV15, POL30, FRS2, SMX3, SIC1, CSR2, CUB1, ACL1, YMR272W-B,
RAP1, YIA6, ARP5, ACP1, BCS1, YKR041W, COX14, RPL42A, YFR012W-A, SIP2, GTR1, RPS25A, CPR3, GID8, PST2, ERP3, LOA1, DOS2, TDA1, SEC24, MNN5, RMP1, ESS1, SCD5, RPS14A,
MGM101, FKS1, SYO1, UBC6, TOM5, HMO1, NOP15, ERO1, FRM2, YHR078W, PSY3, MRI1, ERB1, PAU5, FMP32, GIP2, OST4, VPS71, TFS1, OPY1, THI4, PMS1, SGM1, SNA3, SPC105,
BUG1, RIM1, GEA2, VMS1, MED8, NUP159, KXD1, YAT2, MRPL13, ENB1, RTS3, TAE1, NUP100, GRE3, CCP1, ARC40, MIR1, FSH3, GAP1, UMP1, TRM112, VAC17, FPK1, STB1, BXI1,
YRR1, GET2, NUP120, MRP20, PFY1, RMA1, KIN2, SGF29, NKP2, YGR266W, HER1, ROM2, ALK2, MRPL10, UBP16, FUM1, PRP21, VMA4, UBC4, EGD2, GDH3, RPB8, RPL34A, SRL3, SDH8,
AXL2, MCA1, YPT11, MRPL37, MTR4, HSP42, COT1, NAG1, SSA3, PET494, ESA1, ADE6, HNM1, RTS2, BIR1, SIS2, NOC4, PWP2, IPT1, HOS3, LUC7, SML1, SOD2, GPI11, RAD5,
MEO1, FMP46, DDP1, YSF3, ACS1, PRE6, TOM71, HTB2, LSM7, TRR2, RPS21B, SHE1, RPC40, SIP4, ORT1, PIC2, CUS1, SND2, REC114, URN1, PRP22, RSM26, DAL3, SPC29, IMG1,
HSL1, VAM7, SAM37, VVS1, YBR062C, DAL2, CCR4, MRPL8, PRY1, EDE1, YJL213W, SMF1, ERV41, GID11, BRN1, FAF1, PAN3, YPR084W, OLA1, CYC2, YAE1, ELP4, ATG15, MMM1, SAW1,
CDC3, RPL19A, SUP35, UTR5, KIC1, MRS2, CDC33, OM14, PML39, COQ21, GTA1, AAN1, GAS3, LEE1, IRC23, SKN7, SAS10, YPL277C, DSK2, GYP6, MRPL35, YFL051C, POP3, SRV2, RPP2A,
UBX4, DRS2, LYS5, ECM4, RPG1, PIM1, UTP11, PMT1, AQY3, VPS51, CSA1, TAM41, POM33, OPT1, MRPS12, SHE2, RFM1, RPL11B, HRT1, RPL31B, AQY1, MSK1, MLO127, KRE9, OPY2,
RPL9B, PHO23, YGR035C, RPR2, RPL43B, BDH1, STI1, MRN1, RPS19A, TRM2, DSN1, THP1, TCB3, FUS1, SDS24, EST3, DCV1, NAF1, TDA6, SLX8, PTP3, NUT2, PUP2, SPA2, SCS22,
LSG1, MIN9, CRS5, PHA2, ATG23, LSC2, YHR020W, PRO3, BUL1, PMU1, GAS2, ERF2, ZWF1, SIP5, BOL2, PCA1, KRE5, SIA1, KRE1, ORA1, FSF1, STM1, TAH18, YHL008C, MPS1,
SEC18, PIR5, VPS29, YGR117C, KTR7, NOG1, RPO26, PAM17, GPI14, CHS6, RIB3, BUR2, PRP3, SRP72, SNT1, PRY2, CPP1, RCR1, ILV3, CCC1, FUN30, SEC13, MDM32, USO1, SLA2,
YMC2, LYS4, RVB1, DUG1, GAL2, TIS11, LAS21, ATG1, GSH1, REG2, AIM26, TMS1, USE1, IMA1, SME1, TRZ1, RRG7, PEX4, ALF1, ROT1, LEO1, LIP2, ZAP1, MRC1, NNT1,
TIF4631, AGP2, BNA6, TVS1, GCR1, LFT1, SSA4, CWC27, UBP8, IML1, SEC65, MCH4, DBP8, PHO89, PUF6, ARP10, UBP14, YBL028C, ADH2, NMA2, DNA2, SNF4, LHS1, DFR1, PDI1,
HEL1, OSW7, SPI1, FPS1, HMX1, MRX6, ERG7, RPL39, NPA3, YOR268C, PTC4, RPS22A, PET9, RPL2A, TPH3, YLR030W, TOS1, GIC2, MBF1, PHO87, ARR2, FRT1, YOR289W, SNL1, YHR210C,
DEP1, YOL159C-A, NSE4, NEW1, ARC1, SHU1, TSA2, GUF1, RTG2, EDS1, ADH4, RRP7, ATR2, MCH1, GDH1, HSP30, PUF3, TMA20, YBR137W, EMC6, APC11, AIM7, INN1, FRT2, ORC4,
RPS4B, GIM3, YPR096C, SPT8, SNX3, HUT1, YNG2, OST2, WHI3, BST1, SPT3, LSB3, MMP1, ARP7, ESL1, RSC6, APC1, YMR027W, YEL077C, SRF1, BDF1, RPO21, YNL042W-B, CAB4, CVM1,
ZRG17, URA7, TUB3, FLO9, FCF2, YKT6, STV1, PSO2, VMA2, NRD1, ATP10, ATF2, SQS1, MMT2, YMR1, ATP15, DSL1, GRX2, SND1, DAL1, CNB1, POP2, SAP1, BUD7, XYL2,
ISA1, RAD17, MRPL23, VPS30, ADE13, SMM1, BAS1, RPB11, PSE1, RRP14, SEC63, AZF1, TBS1, NUP1, ELP3, ISF1, HMI1, ARA1, XBP1, ZDS1, HHO1, HSP12, CDC34, SOL3, AGP3,
CDA2, YRB2, ERG13, PLB1, ATP17, TIM12, SER33, STE12, ADH6, ESF1, ATP2, YPT35, CLC1, TAF8, EAF5, HVG1, GLK1, TRS33, PGC1, SSL1, SAC6, EGO4, FHL1, IZH3, SLC1,
EIS1, TFB5, LRO1, HNT1, EMA19, MIC10, RPA34, FUB1, ATP4, YAP1802, YSC84, DID4, YOL036W, MET6, ITR1, RPL17B, EFM4, COQ8, VRP1, NHA1, GCD10, RPC19, RIB7, SYF2, POM34,
MTC3, STD1, EDC1, MAE1, MGR3, MTM1, RPT5, PRR2, PHM6, MRPL15, NAB3, TPO3, SCS3, TMA23, LTP1, FUS3, ICS2, PEP4, GCV3, YDL144C, ECM31, PXR1, HPF1, SSL2, MSN1,
COM2, RPS11B, YER137C, MDM12, LTV1, RFX1, LCL2, IGD1, BAP2, GPA1, STP22, GPI2, MTE1, RPL32, ATG39, HOP1, DBP5, ENT1, ORM2, ELO2, KES1, ADH5, UTP30, MCM21, ILV1,
SCO1, KIP2, VPR1, TIF6, RPF1, WRS1, NOP10, MRS4, AHP1, KRR1, TRP2, SHE3, HAP1, PDA1, SQT1, COQ5, DSC3, BUB2, HIS1, ISC10, TFG1, ZUO1, CIK1, RPS8B, HSP26,
YNL018C, WSC4, RIE1, UBP7, PDR17, MND1, ICY1, CDC123, HER2, UBP5, SPE3, NDL1, STP2, SPS100, SMP3, AVT5, NIT1, YOR283W, TOM20, CWP2, YKR075C, UBR1, ARG1, GCR2, NSG2,
YCK1, NUS1, NOP58, SPO11, ZNG1, MSH2, GSY2, TPM1, LEU2, RDI1, CYB2, VMA11, CRN1, APE4, CTI6, PRE7, YMR099C, DGK1, QCR8, RSM25, DAD1, YGR018C, RRB1, CPP2, SPG5,
YAT1, YGR026W, SFH5, SOH1, GAS5, SCC4, HYR1, ISN1, YPF1, TDH2, HTZ1, PRE1, BNI5, ABP140, RUD3, PTM1, GPI8, YNL184C, FRD1, CTH1, PUS1, REC107, TAF1, PRO2, PDH1,
YRB30, MIC60, SRT1, YLR046C, SNF1, YLH47, RPL21B, UGA1, BCL1, SYH1, AME1, THI21, YIL055C, GCV1, PNS1, BAR1, PPR1, SSS1, QRI5, AVO2, PRM10, SEC12, CCH1, GND2, SLT2,
AUA1, HTA2, AMD1, LCD1, SAM2, RPS8A, YDR239C, PRE8, PCP1, UTP8, SPG4, RSA4, PMI40, AIM20, CIT3, PIN4, NAP1, NOC2, RAD10, PCL6, UPA1, CCM1, MRX20, LSB6, TRR1,
GUT1, WHI5, YTA6, ARG2, MSC1, TIF2, LSM3, KRS1, CQD1, MDJ1, ERG9, YLR162W, SPP382, CAT8, HIR1, YPL216W, SES1, SDP1, ALO1, RFC5, MEU1, SOM1, GAT3, RPB5, YPS3,
GLC7, MAM1, ADE3, MYO2, GAL83, FIT3, OST3, ACS2, CIS1, NDC1, HO, APC5, KEL2, PAU23, SHM2, SMC3, YFR057W, ARE1, YNG1, DAD4, RRP17, SSY5, HOR7, RED1, DGA1,
DSS4, DOG1, SIM1, FAR3, MOT3, ADE57, KAR2, PAL2, ZEO1, MET3, RPN10, PRS5, HRD3, ELF1, MRPL31, UBC1, SNF3, DAN1, UBP10, RPS16A, HNT3, ATG44, HSP150, PRP5, BRX1,
PNT1, GAL7, URA4, TIF4632, EFB1, SRP54, SWH1, HKR1, VPS4, BCD1, RRP3, FPR1, GCD6, BUD4, RPL8A, FTR1, RPL15A, THR1, PIS1, AZR1, PFK1, SSZ1, HSL7, RIM101, VTS1,
RAV2, FMP42, IRC8, AHK1, HAP2, TRM8, MLP1, ALT1, POP4, YOR394C-A, ERG28, RHO3, SRP14, CPR6, COP1, YMR317W, GNT1, GTR2, VTC2, RAT1, TDH3, NNK1, YDL109C, YGL159W, PFA3,
NAS2, SPC110, CRG1, STB5, STE5, CYC1, RPL18B, RPS22B, MSP1, SAS4, ATG14, SPE4, BSD2, PTA1, UPS2, YBR184W, MIX17, YPR196W, BUD20, MGA1, LGE1, ORC2, PRE9, BUD23, CKB1,
CMS1, RGP1, BSC6, AGX1, RAD61, TIM9, STP4, SOL4, RPP1A, MRM1, ZDS2, MRPL4, GRS1, CCL1, IML3, VAN1, PIB2, HEH2, SET6, IES6, GRX5, MMS1, PIL1, AIM10, TOH1,
NAT5, YJR098C, SNF7, RCF2, TOP1, ROQ1, BNA1, CAP2, PHO4, GDA1, CYT1, TAF3, FMP16, NBP1, ALR2, SLN1, PFS2, SLY41, SPC72, GAT4, EEB1, SDH3, YGR122W, CAF16, RAD28,
HIT1, CDC19, GRH1, RAD52, RPS0A, RIB2, CWC24, YLR257W, CHA4, RPC25, ASK10, CKA2, APL5, PRT1, SPS19, PEX29, MMF1, AFT1, TIM17, VTC5, RPS19B, TRE2, YDR109C, IRC5, GLN1,
TCP1, RSC9, GVP36, SOA1, COQ1, PHB2, SER1, THI3, RET2, MPH1, QRI1, LST8, YJR056C, FSH2, RGD2, AFG1, YPR003C, ZRG8, TRE1, SCY1, NRS1, YDL186W, GPI13, OKP1, RRT6,
MCK1, PEX19, PPN2, SLD7, LAA1, ATP16, SPO7, BAT1, YND1, CNN1, NVJ2, YCK3, NKP1, CSM1, FLC2, SFA1, BLI1, SIP1, RML2, TOK1, SLM2, PBI2, LRP1, CAJ1, VAC7,
RNA14, SPO14, GFD1, ARH1, DSE4, DNF1, SWI4, HEL2, PNC1, END3, VPS54, YAP7, ECM27, BNA7, SYM1, SCO2, GIT1, GAL80, SNA2, EXO84, MSC7, YFL012W, PKP1, CSS3, TML25,
QNS1, MRX4, RPL21A, SER2, YIP1, OPI1, PCS60, YNR071C, ASN1, CET1, STL1, GID12, VHR1, MPC3, VLD1, IBD2, CIS3, TIM13, BNS1, POL1, TIM21, NUP116, GLE2, DMA2, ROD1,
YLL053C, GSC2, ALD5, MPM1, VHS2, TRM5, ERV1, PGD1, FIS1, CTF8, REC104, FUR4, CHC1, NEJ1, HTS1, SSP2, CHO1, DEF1, RPN2, SBE22, BET1, MOT2, TAF11, NTR2, PGU1,
ABP1, NCL1, CYC8, BFA1, LYS9, NDD1, MMR1, THI6, RNR4, ALG13, RGA2, MRS1, BRE4, STU1, SMD1, RPS3, RTG3, RIB4, CSE4
